Organism: Homo sapiens
Source: Enrichr library LINCS L1000 Chem Pert
Set type: genes differentially expressed after treatment with a drug or compound
Resource: https://clue.io/

Up-regulated or higher (24):
CEP97, PRY, SMARCA4, CCDC59, HBB, NOTCH1, UTP14A, CD44, AMT, HEMK1, CA4, HNF4G, ZNF586, ARHGAP33, C11orf71, ODAD2, HOMER2, HSPH1, GJD2, PRCP, COPZ2, UGDH, CCNH, ACTB

Down-regulated or lower (20):
ITIH4, TCF12, ITGB3BP, ANO10, CEBPZ, ADIPOR2, P2RY2, AQP1, TANC2, NPAS1, SMNDC1, PRPH, ATP2B1, MTERF3, CCNC, ATP2B2, TALDO1, IQSEC3, YRDC, GMFB

Gene list: CPC019 VCAP 6H-BRD-K98824517-10.0
